Gene set: Interleukin 17C_human_keratinocyte_GDS4807_ligand:174
Species: Homo sapiens
Database: Enrichr library Ligand Perturbations from GEO
Study: GDS4807
Set type: genes differentially expressed after treatment with a ligand
Resource: http://www.ncbi.nlm.nih.gov/geo/

Up-regulated or higher (286):
GJD4, ZC3H12A, DEFB4A, SMIM10, ZNF19, LZTS1, C6orf15, EGR4, MORN1, ZNF141, TMEM178A, KCNQ1, VTCN1, NKAIN2, CXCL2, IL36B, MT2A, EXOC3L4, COL4A4, LINC00965, MYO15A, ZNF728, H2AC16, CFB, SAMD15,
BCLAF3, NOD2, PGLYRP2, SFTA2, RELN, DLX4, C3, TMPRSS11E, LSMEM2, CXCL8, COXFA4L3, DNAH8, ATP6V0E2, ABCA17P, PRSS38, BMP8A, PCDHB5, ARHGEF37, ADGRE2, RCSD1, TTC23L, PDGFRL, ART1, IL13RA2, TRPM1,
PI3, MIR600HG, SERPINB9P1, ZCCHC18, CXCL5, PODXL2, DIRAS3, TEX19, RERGL, S100A12, FLRT1, HSD17B2, CFAP100, TSPEAR, GSE1, LRRC39, PCAT7, LRRC38, SLC38A11, DUXAP8, FIGN, EDNRB, SPRR2C, SLC26A10P, RGPD6,
ZNF812P, IL33, SHISA3, FRG2, IL36G, CEACAM6, SYCN, NTS, GAS7, SYNM, GIMAP5, PTPN22, LRRC17, SAA2, PLAT, RNF17, SGPP2, DOC2A, CD300A, RNF180, GNA14, CST9, MAN1A1, GCNT2, INSM2,
IRAK3, WFDC5, RASGRF2, B4GALNT1, CSF2RA, LOC554207, LINC01101, IL6, KLK6, CABP7, AMHR2, IFNAR2, TNFSF8, GALNT8, RUBCNL, DSC1, SAA4, GUSBP10, CFAP96, ACSM1, BAGE4, NECAB2, GNRHR2, TSPOAP1, PRRX2,
SLC6A14, RGN, KIAA0408, POFUT1, CXCL1, PHOSPHO2-KLHL23, SLC18A3, ERC2, BLID, CELA3B, CCL1, NPFFR2, VRTN, NLRC4, RFPL1, ANXA10, CALN1, STEAP4, INSR, ZNF311, IGSF5, S100A7, LINC01016, ALOX5, USF3,
CAMP, AKAP19, SLPI, TRIM63, MAP3K8, LRRC70, IGF2BP1, IGDCC4, MYZAP, B3GAT1, PNLIPRP2, ZNF114, PCDHB18P, CNIH3, IL1B, NEXN-AS1, SVIP, RPTN, LINC01531, TNMD, RRM2, FZD9, PLEKHH2, LINC00319, ART3,
ZC3H12C, NUP210L, DGKG, CKM, NAV3, C17orf100, PEG3-AS1, MMP3, CLEC4D, ID1, LOC284072, TAFA5, TCN2, FUT2, XRCC2, HSF2BP, RPA4, ABCC9, SLC17A8, CETP, CCL20, ELF3, EVI2B, GIMAP2, SIX1,
MRGPRX3, CEP44, ADAMTS4, TUBB2B, KLF17, CPZ, CAPN6, PPARGC1B, SERPINE3, LCN2, SRD5A3-AS1, MGAT3, CSF3, PAX6, PPP1R3B, TTN, HS6ST3, MS4A4A, SLCO4C1, PDE6G, FXYD1, OR12D2, HPN, DDO, SEMA4D,
LY75, NANOG, PDZK1IP1, CPNE5, S100P, LYZ, C1QB, CAMKV, LOC100133616, ADM2, PAQR9, LOC100507431, CDNF, TRPM6, PDLIM3, ACTL8, AKR1B10, IL17RD, ZNF547, TMEM100, NWD2, RARRES2, GCNT4, SLC8A2, ASB2,
CLEC2B, LCE3A, SLC51A, PLD5, TMC5, CLGN, CCN4, FAM218A, SLC7A7, NFKBIZ, RAPGEF5, RCAN2, FRAT1, ST8SIA4, NAT2, SAA3P, SLCO2B1, ENDOU, NOX5, TPPP2, HS3ST4, ZDHHC22, PKD1L1-AS1, KYNU, AMOT,
MIR155HG, MMP12, ZNF510, OR2T5, NDRG2, RNF157-AS1, LCORL, LOC100134317, WTAPP1, GABBR2, ADAMTS9-AS2

Down-regulated or lower (314):
PABIR3 SOX9-AS1 MAGI2 NAP1L3 FAM153B LINC01410 DNMT3L TEKT4P2 GAS5-AS1 CYP2C18 FRMPD4 STK31 SPIN4 AGR3 GPR132 MIR4453HG RPL32P3 MST1P2 IL34 CYP46A1 RPRM RGPD1 TNIK KCNMB3 LIMS3-LOC440895
RBIS GOLGA8EP TBC1D21 LOC554206 POTEC CCDC144BP CTAGE3P NEFL EMD AHSA2P ZNF835 RNF39 SACK1C CMAHP XAGE2 UBD AMT CCL5 GRIK3 CHMP4B SPATA8-AS1 TAPT1-AS1 PDAP1 TAC3 OR3A3
CYP8B1 NME8 ARHGAP31 FBXL21P LINC00265 DRD5P2 MIR503HG MIR23AHG CUL3 SCUBE1 PCDHGA9 CACNA1D SLC13A1 BLK KLF1 SVOPL UBE2E1 TAS2R19 PCDH8 LINC00933 STOX1 SCML2 LINC02908 ARK2C CYP2C9
PIK3AP1 ZNF608 FLJ30064 COX7A1 FGD4 NUTM2A SYT8 FBXL9P MARCHF1 MIR29B2CHG ARMC12 HSPA12B FAHD2CP ANKRD20A11P LOC727820 ANXA2P3 TLCD4 WFIKKN2 DGCR5 H19 THAP9 POU2AF3 MALAT1 PRPF19 CCR2
C2orf92 TSPOAP1-AS1 SMLR1 LINC00602 NPHS2 CFAP58-DT LOC100506388 BGN CAPN9 LINC02899 ZNF423 PLPPR1 EFCAB3 BIRC7 DSCR4 AOC4P ST8SIA1 LOC286382 SGK2 LOC374890 LIMD1 DNAAF11 STK32A LINC00977 NDNF
HABP2 LOC440934 TAF15 CT45A1 CT45A5 ATAT1 HS3ST2 LOC155060 RGMB-AS1 SCARNA17 LOC100507131 WEE2-AS1 GABRG3 NKX2-2 RAB3C CCDC88B MAB21L4 MCF2L-AS1 COL11A1 AADACL2 DRC3 LOC286272 CCDC17 AMY1C LIN28B
GOLGA8S WIF1 FGFBP2 ANXA6 LOC100132006 MTCP1 LINC00589 STYXL2 TMEM229A PRKAG2-AS1 GABRA3 PJVK CASC2 EPSTI1 B4GALT6 RALYL MGAT4A NR4A2 KRT10 ZNF676 FMO5 S100A9 NLRP4 LRRC75A DLST
LOC157860 USP44 TSPAN7 PLCL1 DNAJC7 SPANXD SORCS1 IL31RA SLC35F1 DNAAF8 PIK3R6 LOC100132363 DBIL5P2 LRRIQ3 GPRASP1 TUNAR LINC01094 GABRE ART4 MYH7 FNDC5 NR2F1 GRM3 GSTT2 LMNB1
TNFSF4 ZNF680 SLC47A2 AVPR2 SALL4 IGSF1 TOX3 SIX3 LOC100506282 AGBL2 SLC51B DAPL1 ASAP1-IT1 ASCL3 SPDYE5 PGR LTB ISL1 ECSCR ADGRD1 NR2F2-AS1 STC1 LOC100289230 DAGLA BMP5
TSNAXIP1 DLX2 ANKFN1 PSG1 SLITRK6 GPR137C TNNI2 SUSD4 FAM107A TSPAN12 CD302 GNRH1 PAGE1 CCR6 SEPTIN1 APCDD1 LOC100128988 FRMPD2 STK33 CARD18 RRN3P2 CPA2 SPINK4 SLITRK5 AADAC
CHRM4 ASMT MIRLET7BHG LMO7DN KRT77 MTUS2 CYP3A4 PPM1H SCUBE2 PLCE1 NAALAD2 SCGB1D1 NAF1 PRKAA2 LOC100147773 FAM124B SEC31B ZNF729 IGFL2 LOC100131170 LOC100288069 MKX CFAP44 NTF4 DSG3
HSPB3 FLJ21408 RASL10B DOK6 NEU2 NTSR2 CCR1 CCL16 HFM1 CARNS1 FTCD LINC00052 TLR6 NEAT1 SPOCK3 LOC653160 FAM228A RFPL3S LINC00115 CCL28 GRAP2 RYR2 HTR5A ADAMTS12 ERVH48-1
ROBO2 SLC30A10 LOC100131840 KRT28 BSN PFKFB1 GATA6 DKFZP586B0319 DEPP1 PABPC1L SLC25A27 STUM KCNN3 SMTNL2
